Organism: Homo sapiens
Source: Enrichr library LINCS L1000 Chem Pert
Set type: genes differentially expressed after treatment with a drug or compound
Resource: https://clue.io/

Up-regulated or higher (179):
IGLJ3, EPHB2, TRBC1, MXI1, GLA, TUFT1, XK, ARFIP2, CD14, GPRC5A, FCER1G, HSPA6, YPEL5, RNMT, TXNRD1, IGKV3-20, RAD9A, KCTD5, IL17RB, PELI1, FNDC3A, BLNK, MSX1, SUCO, STAB1,
CRYAB, PPP1R15A, GLRX, NEU1, CYB561, ALDH2, ASRGL1, LDLR, CXCL8, PDIA3, CYBB, PHF1, SMIM7, CA1, IFI30, MAGEA3, RNF11, IGKC, EIF2AK3, HBD, ARC, SPON1, SERINC5, IGHM, SELENBP1,
XIST, HMOX1, MIR22HG, SCGB2A1, HLA-DQA1, DNAJB2, BAG3, NCF2, DUSP14, GADD45A, MAFB, ALAS2, SNHG32, SDC2, KDM3A, NUP58, IGKV1-5, ADA2, GABARAPL1, ID2, HSPA13, HERPUD1, CYP39A1, TFF3, SCGB1D2,
CTSB, DNAJB1, NR4A2, CALML4, EPHX1, DUSP1, RUBCNL, ZNF91, CDKN1A, SQLE, KLHL21, CEMIP2, ZNF394, ARAP2, ME1, HBEGF, NUPR1, PAPSS2, JUNB, IL10RA, NR4A1, CRABP1, POLG2, STK38L, IGKV4-1,
SERPINF1, RNF114, KLF10, MAP1LC3B, NPC1, IGHD, CHPT1, WT1, HSPH1, GCH1, TSPAN13, SULT1A1, XBP1, CES1, JMJD6, PLAUR, SLC4A1, FAM53C, ARG1, DLX2, SQSTM1, USP6NL, EGR1, MLLT11, LBH,
GFPT1, EGR3, NR4A3, NDRG1, DRC9, ARF4, CXCL13, VNN1, TXNL4B, FOSB, BRD2, IER2, IER5, RGS2, EDN3, GADD45B, RIOK3, ID3, HSPB8, TNFSF10, TAX1BP1, HMGCS1, MYLIP, CLU, EIF5,
DDIT3, LEF1, PERP, SFRP4, ATF3, CD55, GEM, BTG1, KLF4, TMEM45A, S100A9, SCGB2A2, HSPA1A, RAE1, CTH, DNAJB9, HECA, ABHD3, PMAIP1, SAT1, CSRP2, IFRD1, MAGEA6, DNAJB4, KLHL24,
RPL31, CCNL1, OSER1, FOS

Down-regulated or lower (114):
- TNS3 (tensin 3)
- EGFR (epidermal growth factor receptor)
- SMAD3 (SMAD family member 3)
- BASP1 (brain abundant membrane attached signal protein 1)
- CCNB2 (cyclin B2)
- HMGA2 (high mobility group AT-hook 2)
- TOP2A (DNA topoisomerase II alpha)
- AREG (amphiregulin)
- CDK1 (cyclin dependent kinase 1)
- UBE2C (ubiquitin conjugating enzyme E2 C)
- TFPI2 (tissue factor pathway inhibitor 2)
- IGFBP6 (insulin like growth factor binding protein 6)
- PLAU (plasminogen activator, urokinase)
- CENPF (centromere protein F)
- MKI67 (marker of proliferation Ki-67)
- USP13 (ubiquitin specific peptidase 13)
- PAXIP1 (PAX interacting protein 1)
- NRP1 (neuropilin 1)
- MRPL15 (mitochondrial ribosomal protein L15)
- B3GNT1
- AURKB (aurora kinase B)
- NR2F2 (nuclear receptor subfamily 2 group F member 2)
- DKK3 (dickkopf Wnt signaling pathway inhibitor 3)
- CENPE (centromere protein E)
- RAC2 (Rac family small GTPase 2)
- ACTA2 (actin alpha 2, smooth muscle)
- MCM3 (minichromosome maintenance complex component 3)
- NME4 (NME/NM23 nucleoside diphosphate kinase 4)
- FEN1 (flap structure-specific endonuclease 1)
- SVIL (supervillin)
- FKBP5 (FKBP prolyl isomerase 5)
- FOXM1 (forkhead box M1)
- FLRT3 (fibronectin leucine rich transmembrane protein 3)
- TUBB (tubulin beta class I)
- MRTFB (myocardin related transcription factor B)
- RRM2 (ribonucleotide reductase regulatory subunit M2)
- SYNCRIP (synaptotagmin binding cytoplasmic RNA interacting protein)
- ARMCX1 (armadillo repeat containing X-linked 1)
- ESPL1 (extra spindle pole bodies like 1, separase)
- TACSTD2 (tumor associated calcium signal transducer 2)
- PLN (phospholamban)
- SPARC (secreted protein acidic and cysteine rich)
- CKS1B (CDC28 protein kinase regulatory subunit 1B)
- LUM (lumican)
- LSM6 (LSM6 homolog, U6 small nuclear RNA and mRNA degradation associated)
- RPS4Y1 (ribosomal protein S4 Y-linked 1)
- CAMK2N1 (calcium/calmodulin dependent protein kinase II inhibitor 1)
- DCN (decorin)
- GNG11 (G protein subunit gamma 11)
- KIF20A (kinesin family member 20A)
- RASA1 (RAS p21 protein activator 1)
- PSD3 (pleckstrin and Sec7 domain containing 3)
- PTX3 (pentraxin 3)
- TGFBR2 (transforming growth factor beta receptor 2)
- TRAM2 (translocation associated membrane protein 2)
- DPYSL3 (dihydropyrimidinase like 3)
- GRIA2 (glutamate ionotropic receptor AMPA type subunit 2)
- KRT7 (keratin 7)
- JADE2 (jade family PHD finger 2)
- CCNA2 (cyclin A2)
- MALL (mal, T cell differentiation protein like)
- LAMB1 (laminin subunit beta 1)
- RHOBTB1 (Rho related BTB domain containing 1)
- NNMT (nicotinamide N-methyltransferase)
- PLK1 (polo like kinase 1)
- CSE1L (chromosome segregation 1 like)
- ASPM (assembly factor for spindle microtubules)
- MPRIP (myosin phosphatase Rho interacting protein)
- PIP4K2B (phosphatidylinositol-5-phosphate 4-kinase type 2 beta)
- IL1B (interleukin 1 beta)
- AHNAK2 (AHNAK nucleoprotein 2)
- CENPA (centromere protein A)
- TIMM9 (translocase of inner mitochondrial membrane 9)
- PXDN (peroxidasin)
- LAMC1 (laminin subunit gamma 1)
- IMP3 (IMP U3 small nucleolar ribonucleoprotein 3)
- MRPS16 (mitochondrial ribosomal protein S16)
- NNT (nicotinamide nucleotide transhydrogenase)
- ARHGDIB (Rho GDP dissociation inhibitor beta)
- CCNF (cyclin F)
- HOXC6 (homeobox C6)
- NIBAN1 (niban apoptosis regulator 1)
- SRPX (sushi repeat containing protein X-linked)
- ARHGAP29 (Rho GTPase activating protein 29)
- ATF6 (activating transcription factor 6)
- ATF1 (activating transcription factor 1)
- PTPN13 (protein tyrosine phosphatase non-receptor type 13)
- TYMS (thymidylate synthetase)
- PGM1 (phosphoglucomutase 1)
- HSPG2 (heparan sulfate proteoglycan 2)
- GALE (UDP-galactose-4-epimerase)
- TAX1BP3 (Tax1 binding protein 3)
- NDN (necdin, MAGE family member)
- FBN1 (fibrillin 1)
- TPX2 (TPX2 microtubule nucleation factor)
- ZBTB16 (zinc finger and BTB domain containing 16)
- PCLAF (PCNA clamp associated factor)
- KIF23 (kinesin family member 23)
- SUV39H1 (SUV39H1 histone lysine methyltransferase)
- AKR1B1 (aldo-keto reductase family 1 member B)
- PLAT (plasminogen activator, tissue type)
- NFIB (nuclear factor I B)
- GINS1 (GINS complex subunit 1)
- CDCA3 (cell division cycle associated 3)
- TMF1 (TATA element modulatory factor 1)
- EFEMP1 (EGF-like fibulin extracellular matrix protein 1)
- COA3 (cytochrome c oxidase assembly factor 3)
- MRPL12 (mitochondrial ribosomal protein L12)
- DKK1 (dickkopf Wnt signaling pathway inhibitor 1)
- FEZ1 (fasciculation and elongation protein zeta 1)
- LHFPL6 (LHFPL tetraspan subfamily member 6)
- NREP (neuronal regeneration related protein)
- STUB1 (STIP1 homology and U-box containing protein 1)
- TUBG1 (tubulin gamma 1)

Gene set: LJP006 HME1 24H-radicicol-10
